# Genes Up-Regulated In Expression In Cerebellum Of 10 Wk N171-82Q HD Mice GSE44306

Organism: Homo sapiens
Source: Enrichr library HDSigDB Human 2021
Set type: gene signatures collected for Huntington's disease research
Resource: https://www.hdinhd.org/

Genes (940):
ARL6IP4 PDE3A RBBP6 RPL11 KLHL12 FAIM TLK1 PTBP3 CBR1 GPATCH1 MIR99A HFM1 PSMC6 SACK1H WDR91 VBP1 ANKRD44 TXNL4B RAB36 ITCH PPP1R26 METTL14 GTF2F1 UBB OPTN
ARMCX5-GPRASP2 STX18 KATNIP H4C9 RANBP17 RIMKLB TAF1L SHFL H4C16 PAK3 QTMAN SLC25A27 SNX4 RPS17 WDR48 ADRB2 CDC16 ST6GALNAC5 PCDHB9 CELF2 RPS2 DAPK1 ZNF711 PRPS2 WDR6
GPRIN3 CCND1 MTFMT U2AF1 ADPRM SH3RF3 RABGGTB TRIP12 RNF2 SCAMP1 JADE3 DDR2 RNASET2 BASP1 CFAP298 RPL19 RPL5 MAGEH1 CRLS1 BAHCC1 PAX6 EBF1 H3C13 CCDC71L CCNYL3
MARCHF9 FBXO25 SFRP4 ETFBKMT TAF4B C1GALT1 B3GALT6 MOCS2 RPL17 RPL26L1 ARHGEF6 GOLPH3L NIPSNAP1 CCDC90B CSMD1 KPTN CASD1 GHR PTPRF DCAF7 RADIL SURF1 ZNF804A BRINP3 TUBB2B
ICA1L HS2ST1 ATR AFF2 MINAR1 PSME1 HS3ST5 H2AC8 TBR1 SUN1 TCEAL8 MSH2 MAGED2 ALYREF SH3YL1 DHFR CBX4 GET1 EXOG DNAJC15 PLPPR1 MYO19 C1D GALNTL6 CLCC1
CCT7 ZIC3 TRA2A PRDX1 SUMO3 BCL2L13 TCEAL3 UBXN8 GSTO1 PHC1 ERBB4 SHMT2 PRDM8 TANK SAMD9L RPL3 PPM1E FAM163B HNRNPH2 PCDHB3 ARL10 TMSB4X SNX24 ATP2B4 BMI1
MARS2 ATRX RNPEP MFN1 IK PCDH10 SDC2 RPS5 DOK6 MAPKBP1 WASHC5 FAABTP CACNA1D RPLP1 ADCK5 MSANTD3-TMEFF1 ALKBH8 RNF180 ZDHHC22 ANKRD50 CCNYL1 TANC2 TBC1D31 FANCL TRIM13
EZR KCNB2 LRRTM2 GPATCH8 USP29 TET2 LRTM2 RAD54L2 PAQR3 BEX4 NPAT ZNF202 H4C3 ALG6 OPRL1 SRSF6 EPHA5 EIF2AK2 PPP2R2B PSME2 CACNA2D1 MAB21L2 GAS5 ZCCHC8 IFT122
NFIA MNAT1 HSD17B7 LRRC4C GULP1 PCGF3 WDSUB1 TMEM183BP ZNF354B LURAP1L ERGIC3 PRR11 FAM149A SNX2 FCHSD2 DDX49 AKR1B10 FBXO10 ADCYAP1R1 FAM110B H3C15 THUMPD1 EPC2 GSTT2B PTRH2
SMIM30 BCAS2 NOL4L COQ7 MMP16 MTARC2 GYG1 ZGRF1 E2F3 GPD1L BNIP2 NUDT10 CEMIP TFDP2 CETN2 TNIK IFT70B RPL26 IGSF10 NFYA DNAL1 NHEJ1 PCDHB2 NR2F1 THOC2
HAUS2 PRKRA PLAAT1 PTEN NOTCH2 ALCAM NAP1L3 SLC6A15 RPS18 UBE3B LRCH2 CLIP4 RPS27A RPL9 ASIC2 AGK SRSF10 UBR3 NYNRIN COX4I1 PPP1R14C MARK4 STK3 TCP1 TCEAL5
TM2D1 PASK DIS3 SEPHS1 PDE1B BCCIP TAF1B ZNF35 CRYL1 BEND7 ATXN7L3 TAF5L ANKRD45 GPKOW IFT70A UCHL1 BRF2 MEMO1 NEXMIF THAP2 IER5 MRPS31 TNC TAGAP IFT56
ADCY5 H3C2 NUDT11 RFC2 UPP1 ARFIP1 MAIP1 RHOB RIOK1 CEP44 RAPGEF1 SNX8 RPS23 ARFGEF3 CIBAR1 H4C2 VAT1L SMYD2 POLR1D MRPL20 SLC39A6 DSEL PGRMC1 GPR153 RPL23A
GTF3C3 PCDHB5 EIF4A2 PEX7 SDAD1 PLOD3 PDSS2 TRO IKZF5 RBM28 SLC31A1 NECAB1 LRRC7 RPS6KA6 PDCL3 SCN3B SMYD5 RBBP8 PCDHB7 CNTNAP2 H2AC4 FBXO21 TRIM66 SQLE ZNF462
EIF4A3 TMEM131L NPHP1 PRDM2 RPL37 BBX TMEFF1 NKAPD1 CALB2 PCDHB13 MOSPD1 CIRSR CHUK ATP13A3 RFX5 ISOC1 ZBTB10 CSMD2 CHMP1B LRP1B DSCAM UBIAD1 CHRFAM7A ATAD5 ABT1
UBXN1 RGS17 SPG21 MAP9 CAV2 STK39 ADAMTS6 ZRANB3 PCDHB11 ERCC1 SNAPIN TLX3 PCDHB12 ECT2 RPL15 WTAP SOX5 TMX3 RGS19 ZNF322 AFF3 COPB1 MAN2A1 ZNF558 BPTF
UBXN11 MIGA1 DNAJC1 TAF1 JAZF1 BCL2L11 SLC6A7 RPS15A IFT57 SOBP RAI2 CIRBP ERH RCN2 PCDHB14 AMMECR1 GPRIN2 SORBS2 RAB18 PARP12 FSTL5 FUS MTBP NMI CDC40
PNMA3 COPZ1 BTBD8 GPRASP2 NDUFA1 MRPL47 STEAP2 SFT2D3 OTUB2 H4C1 PCDHB8 EPS8 IFT74 H4C12 RMDN2 CCDC77 TPX2 GLRA2 TUBB2A POMGNT1 KAT2A PRDX2 MCRS1 COPG2 PRNP
ZFHX4 NALCN LRPAP1 PLOD2 NUDT21 PSPC1 ZNF780A RCL1 EIF1AY ZNF286B PRMT2 ZNF580 CHCHD7 RAVER2 SRSF12 HSPA13 DCHS1 MRPS18A HNRNPR MINPP1 RBM26 PARL DTWD2 CAPRIN2 SFXN1
ZNF317 TET1 RPS25 CDH10 LGR5 FAM221A TCEAL1 WSB1 MIR1291 IFNAR2 GK5 MNDA NRG3 CDH20 IDS BET1 PSMA6 TCERG1 NUDT6 EID1 CRPPA RIT2 MTHFD2L EPHA6 IRGM
QSOX2 PEX11A ATAD2B RNPS1 SREK1 ZCCHC14 GRM5 ALG10 CCNL1 CSRNP3 VPS37A FAM3C WDR17 ANGPT1 CNTN4 AACS COMMD3-BMI1 RASA4 VEZT MIRLET7C NFRKB SLITRK3 LYPLA1 GSTZ1 KHDRBS2
RPS20 H4C8 RBSN AVL9 AGPAT4 CMSS1 SATB1 GGH ZBTB37 YWHAB CSF2RA PCDH7 CEP112 AGGF1 SPTSSA ZIK1 MORN4 AKR1A1 RPS7 MAP3K1 PLXNC1 TTC32 HAGHL BORCS7 POLR2A
PSMC2 TLK2 RRP15 FUBP3 SAP18 RPL35A PMM2 PSMA2 RPS3A PCBD1 ADGRL2 ZNF367 SGCB PCDH11X RPS29 RPRM BARHL2 PYGO2 ACE ACSL5 DNAJC13 H4C5 AS3MT HAUS7 EIF2S2
H4C14 L3MBTL3 CMPK2 GTF2IRD2B UCHL3 STK32C MVD BACH1 CDK10 NRDE2 TMTC2 FRMD3 NEMP2 KIAA0825 FNBP1L APMAP ADGRA3 TRANK1 MB21D2 MTG1 SNRPD2 ARHGAP29 ACYP2 GTF3C6 MIR488
PCDHB10 CEP68 SFMBT2 MINDY3 UNC13B XRCC4 ZFAND6 SATB2 NFXL1 RGS9 ADAMTS18 CALML4 NIPBL GTF2A1 SLC25A17 H3C14 CASTOR3P CHD3 DPYSL3 SOX4 PLAG1 ZFP90 MRPL27 SMC2 RPSA2
RPS19 MTRF1L H4C13 GALK2 CASTOR2 ZC3H7B RFC1 CD70 USB1 DCLK2 DCAF12L1 BMP5 NOL6 ZNF251 MIR136 NFIB SLCO4C1 PRRG3 BUB3 PA2G4 NFYC GCA CDC45 NUP133 TMEM68
KAZN KCNK2 MRPL11 MRPL33 EIF1AX PIP4K2B TIMP2 AGPS LAMTOR1 SCARB1 PCDH11Y PPP2R3A GRIK5 RASSF5 STAM2 GLB1 ARF4 CC2D1A NUP210 PLPP7 PWWP3B INO80C GKAP1 ZNF277 METAP1D
MPDZ EID2B SYNDIG1L UPF3A SLITRK2 CENPC GPR45 SOX11 TRNAU1AP ZBTB22 ODF2L MACROD2 TSGA10 OGFR RALGPS2 JAKMIP1 ASXL3 HSF2 NAV3 PAK5 GSPT2 RPL7A CNTN5 MAOA CDH18
USP11 PCDHB4 MSI1 UBC RPL22 UNC119 CCNYL2 EBF4 CBX8 METTL1 CHPF2 ATPAF2 TMSB10 CD302 GUF1 FNIP1 HMGB3 RPS13 PARP8 PCDHB16 ANO5 SKA2 AADACL4 DCP1A DHFR2
GAS6 CSPP1 OTX2 HSPA2 SNX1 MYD88 SHTN1 CUL5 STIL TMEM183A RPS14 DECR1 UFC1 ASCC2 SQSTM1 CEP70 KCTD3 ZC3H13 MEIS1 ALG10B DZIP3 ALDH18A1 HDX ERAP1 ROBO2
MAL2 RPL6 PDK1 EPHB1 SYT16 BRINP2 SRP14 SYNPR PCDHB15 ASTN1 MAP3K5 MUC15 B3GALT5 PFDN5 SAE1 FXYD6 ADGRB2 CIP2A WTIP SUMO2 DZIP1 CSMD3 NAA30 DRP2 ZNF286A
PPP2R5E SF3B6 GTF2IRD2 RIOX2 SMOC1 RPL23 DLG3 ANKRD27 FXYD6P3 RNF217 STK24 XRN2 QTRT2 TXNDC5 PRPS1 HS6ST3 FGF5 CD200 NSG2 AKR1B15 PYHIN1 RSRC1 EIF3E FCGRT THOC1
ME3 CLNS1A TMEM168 RPP40 H4C4 PTPRD RPS12 ZNF354A ZWINT PAG1 UBE3D EXD2 SNCAIP QPCT RPL31 BEX2 TXNIP CIDEA RPL8 BLMH TNS3 PDGFC TTLL1 PPIL3 FSTL4
HCN3 RPS4X POGLUT3 NLGN1 SCCPDH CWC15 ATE1 SMPD2 RSPH3 POLD3 ZNF483 H2BC5 NPM1 H4C15 MARK1 PRLR WDR59 ELL2 SAMD14 CACFD1 SOSTDC1 H4C6 TBC1D19 ODR4 MIR369
INTU CINP CCT6A ROCK1 TSEN15 ZUP1 COMMD7 TBC1D16 SNRNP70 APOOL FBXO11 MRPL23 CFAP69 MARCKS NOL4 SLC44A5 MARCHF7 PCGF1 TRPC6 IGSF3 CHMP1B2P NYAP2 MRLN MEG3 DMWD
FKBP1B ELOA MYO9A BRPF3 SENP6 NUCB2 DYRK2 STIMATE CHRNA7 PCDHB6 MZT1 SYN3 ENY2 GSTT2 ERN1 MAGI3 ATP6V1H DCAF12L2 H4C11 ZFP37 KLHL7 NSA2 MAGOH PCCB TSPAN33
NFYB EEA1 TMEM86B BEX1 SCMH1 TBCA ELMOD2 CENPN YEATS4 GNB4 HOOK1 CKS2 ENSA RAP2C DDX10 RASA4B TIRAP ELOVL2 DGAT1 ACTG1 RPSA TOMM20 B3GAT2 ZNF608 TRAM1L1
EPHA7 SEMA3A COPS5 PARVA HJURP RPL24 RPS24 ZNF557 AGO4 PSMD3 EXOC7 ZFPM1 RPL7 CEP192 SDK1

Study: GSE44306
